LOXL1
Homo sapiens, CM4AI KOLF21J CRISPRi Gene Perturbation Atlas, Harmonizome

Up-regulated genes (230):
ABCB11, ADPRHL1, AHSG, ALOXE3, AMER2, ANK2, ANKRD22, ANKRD30B, APOB, APOBEC3H, APOD, APOL6, ARMCX5-GPRASP2, ASIC3, ATP1A4, AWAT1, BCL2, BHLHE41, BMP3, BOD1L2, BSX, BYSL, C1orf122, C1orf35, C9orf57,
CACNG3, CAMK2B, CAPN14, CASZ1, CAV1, CD160, CDCP2, CENPX, CER1, CFAP47, CLIP4, CLPS, COXFA4L3, CPHXL, CRHR1, CSAG3, CSHL1, CSNK2A3, CST1, CYP2C19, CYP3A4, DCX, DLL4, DNAJB13, DRC1,
DUOX2, EFCAB9, ENDOU, EPB42, EPS8L3, ERMN, FAM167A, FAM240A, FAM3D, FBXL15, FBXO40, FBXO47, FGF10, FHL3, FIBIN, FMO1, GABRA4, GABRA6, GALNT5, GATM, GCKR, GDF15, GGTA1, GLRA3, GLYATL3,
GMFG, GML, GNA15, GOLGA6B, GPT, GRP, GUCY1A1, H2AC1, H3C14, HAL, HDAC3, HEATR9, IGHMBP2, IL13, IL2RA, INSYN1, INTU, IRF4, KCNC2, KCND3, KCNE4, KCNH6, KCP, KIAA1755, KLF1,
KLHL41, KLK15, KLK2, LAMP3, LARS2, LOC114841035, LRRC24, LRRD1, LY6S, LYSMD1, MAG, MAGEA11, MAGEA2, MAP3K19, MEIG1, MEIOSIN, METTL18, MICU3, MIOX, MLLT6, MMP21, MOV10L1, MPC1, MS4A1, MST1,
MUC20, MYH1, MYLK2, NAA11, NDN, NHLRC1, NKPD1, NLRP6, NLRP9, NMUR2, NPSR1, NR0B1, NR2F1, NRGN, NUB1, NYAP1, NYX, OIT3, OR1B1, OR52E8, OR52N2, PAX9, PCDH12, PDF, PDYN,
PGR, PHLPP1, PIK3R6, POTEF, POTEJ, PPP1R14D, PPP1R27, PRB4, RBBP8NL, RCSD1, RNASE11, RNF112, RNF115, ROBO3, ROS1, RTL9, RTN4RL1, SCG2, SCRT1, SDCBP2, SERPINB2, SERPINB8, SERTAD4, SETD9, SFTA2,
SFTPB, SFXN2, SH2D7, SIGLEC15, SLC25A31, SLC30A4, SLC7A4, SLCO1C1, SLCO5A1, SLITRK1, SMIM45, SOCS6, SPATA25, SRGAP2C, SRL, SSB, ST6GALNAC2, STBD1, STK31, STMND1, TEX53, TIGD1, TMEM100, TMEM270, TMEM271,
TMEM278, TMPRSS15, TNFSF10, TOM1, TOMM20L, TRADD, TRDN, TREML4, TRIM67, TRIML1, TRMT2A, TRPV2, TWIST1, UBQLNL, UCKL1, VAX2, WDR41, WDR87, WNT9B, XCR1, YIPF7, ZAP70, ZBTB25, ZFC3H1, ZIC4,
ZNF408, ZNF556, ZNRF1, ZSCAN10, ZSCAN31
